# CRCGN014_HEPG2_3H:O11

Organism: Homo sapiens
Source: Harmonizome dataset Carcinogenome Chemical Perturbation Carcinogenicity Signatures
Set type: small molecule perturbation
Association: gene-small molecule perturbation associations by differential expression of gene following small molecule perturbation
Measurement: gene expression by L1000 assay

3,3'-dimethylbenzidine.2hcl 40.4 um perturbation at 3 h in HEPG2 (Carcinogenome)

Increased expression (143):
XPNPEP1 NUDT9 AMDHD2 CHMP6 P4HTM CBR3 SUV39H1 BZW2 PPARG MEST HERC6 CARMIL1 LPAR2 NT5DC2 CPSF4 BAX ZNF428 POU3F3 MELK GATA3 ZNF589 GNA15 KIF20A NUP133 BRSK2
MPIG6B INHA TREH CCL2 SLC13A2 TIAM1 BNIP3 CYP11A1 WNT7B PLEKHH3 S1PR5 DIPK1A UBE2A DNMT1 FAAP20 FBXL8 MMP23B WNT3 HOXD10 PLA2G2E NFATC4 CANT1 PRKCG H4C7 CHRND
SCRT1 GZMH CMA1 PSMB6 TAOK3 RPS6KA1 CLCA2 DGKQ CSH2 BCL7C FFAR3 MED22 TNFRSF11A SCNN1D FOXN1 MCOLN1 RXFP3 PACSIN3 PCDHA10 FIS1 CCDC82 MAPK4 IVL DAPK3 ZNF274
FAAP100 STXBP2 GATA2 SIX2 CDX4 IL36G ANO1 DENND2B GIPR GRIN2D TEF ITGB1BP2 LFNG FOXD3 DDX60 SERPINB4 FN3K DTX2 SAA2 CCL5 GPR27 PIGQ CFAP46 FAM32A NOSIP
XCR1 SSTR1 RCVRN PHKA1 CASC3 INTS12 CBR1 CD247 DNPH1 CLN3 NNT FOXL1 OSBP2 GZMA PSG11 ARSA TMEM223 TEX11 STX10 PPP1R37 DRD3 CPLANE2 IL26 LOC124907782 PLPP3
KHDC1L FABP4 HCAR3 COPS4 IL1A SPINK5 FGF8 KCNE1 NEUROG3 LRTM1 TNNI1 AIM2 CLDN15 EMC6 STMN3 CTSW OVOL3 RPRM

Decreased expression (48):
VAT1 ADI1 OXA1L CNDP2 IARS2 PCNA PRPF4 RPN1 CD320 ACAA1 CASP7 HERPUD1 GNAS DCK SLC7A5 CAB39 SNX11 ERC2 DECR1 SQOR MTA1 TXNDC9 ST6GALNAC2 MYL9 FDFT1
USP22 PECR LSM6 LEMD3 SNCA EDEM1 PRRG1 CRYZ TCTN1 TM9SF2 TMBIM4 FOS STAG3 THAP11 GTF2H5 SNF8 HSD17B7 HSPE1 FCHO1 TAOK1 WASHC4 ARPC3 SMARCC1
